BA-77-IP18_10uM
Homo sapiens, Harmonizome dataset NIBR DRUG-seq U2OS MoA Box Gene Expression Profiles

Dose=10uM, (r)-n-((5-(3-Chloro-4-cyanophenyl)pyridin-3-yl)(cyclopropyl)methyl)ethanesulfonamide, CYP11B2 gene inhibitor targeting CYP11B2 (Novartis, 66788819)

Link: https://pubchem.ncbi.nlm.nih.gov/compound/66788819
Set type: drug perturbation
Association: gene-drug perturbation associations by differential expression of gene following drug perturbation
Measurement: gene expression by RNA-seq

Increased expression (6):
MYL6, UBE2C, SERP1, NTMT1, RPL31, TMA7
